Perturbed factor: CDC20 (DataSet_03_040)
Species: Homo sapiens
Database: KnockTF
Method: differential expression after knockdown or knockout of a transcription factor or cofactor; direction is not given

Most changed genes, in the source's order (500):
AGR3, CMPK2, SAMD9, SCUBE2, IFI44L, TRIM16, IFI44, FGF13, HMCN1, IFI27, IFIT1, BST2, PSMB8, BAX, ERRFI1, OAS2, KRT6A, IFIT3, HERC5, COL3A1, OPHN1, SYBU, SLC2A10, DDX60, ABCA12,
UBE2M, DSCR8, CEACAM6, CRISP3, RLN2, SLC39A7, CSTA, UBE2L6, ARRDC3, TRANK1, NMU, CCDC83, ELAPOR1, GALNT7, AGR2, CSGALNACT1, NMI, SH3BGRL, SULF1, GRB14, KRT23, SHFL, PCP4, LAMP3, CALCR,
PARP12, GPT2, MACC1, S100P, PSMB9, CALB2, KCNE4, XAF1, PLCB4, MX2, SPRR1B, SASH1, UGDH, UBE2E2, GCHFR, USP18, IFIT2, SSC5D, RTP4, C6orf141, CAV1, MOCS3, OAS1, COL5A2, ATP6V0A4,
ARNT2, RAP2C, FAS, SP110, MAP4K3, IFITM1, RAB38, PXDN, AP1S1, LGALS3BP, TFF3, TIMP2, STEEP1, FHL1, SGPP2, NFKBIZ, MUCL1, PHGDH, PKIB, LDAF1, UPK3A, ITM2A, RIGI, STT3A, C9orf152,
PKIA, RBM4, SIDT1, KLK11, PSAT1, FKBP10, ATP6V1A, NCKAP5, LOC155060, STAT1, MEFV, EIF4EBP1, MATCAP1, SLC7A11, PARP9, TMEM123, UGT2B15, ANKRD13B, NTN4, PCDHB14, CPE, PAPSS2, ISG15, B3GALNT1, PLAT,
IFIT5, TNFRSF21, VAV3, ARRDC4, WIPI1, TMEM87B, CEACAM5, HNRNPA1, APOD, HINT3, EPRS1, S100A16, C14orf132, STIP1, SELL, UBE2T, NBPF4, GBP3, ARMC5, PIP5K1A, ZNF669, SLITRK6, SCIN, OAS3, TAP1,
KIF22, ANKRD39, LSM2, PCDH8, FAT1, SLPI, WWP1, MAP2, MRPL54, PYGL, CD320, CLIC3, TPK1, CCL5, SCD5, CYP1B1, MRPL11, SOX2, SOX9, SRFBP1, SETBP1, PHF2P1, CA2, ASNS, OR14J1,
BATF, DNAJC17, TRIM22, GLCE, MRTO4, MANSC1, RDX, SNRNP40, ASCL1, CTSH, ADORA2B, NELL2, RBM43, KAT2B, GPR87, BLNK, SP100, IFT70B, THOC6, GNL3L, SLC16A1, ATF4, NRIP1, IL34, C1D,
GALNT12, HAUS7, SERPINA1, SLC3A2, HLA-A, QPRT, NTHL1, CLSTN2, RBM14, LYSMD3, PSMC3, THOP1, NUPR1, DLST, CD36, MUC1, TMEM160, PFKM, CDC6, RAMP1, EYA2, MAT2A, ZNF251, CTSC, H4C8,
C1orf210, PSENEN, COL4A6, HLA-C, H2BC21, MFSD6, KLF10, ZDHHC1, FUZ, H2BC4, NPAS1, RPS11, GHRH, S100A14, CLDN5, ZMAT1, RSAD2, EXOSC4, CARMIL3, KLF4, TOMM22, CD109, RASSF1, RFXAP, BNIP3L,
ID2, UPP1, ELMO1, ATP8B2, SELENOM, TIMM13, DUSP6, HOMER1, CDH18, SPRY2, MRPL28, OTUD6B, UTP20, GOLT1A, MVD, AHSA1, ADRA2C, HLA-B, DBR1, MTFMT, PPIL4, BOLA1, FARSA, TOP1, TRIL,
EIF3I, SFMBT2, PRICKLE2, COXFA4L3, BARX1, CYFIP2, POLR1G, HERC6, MATK, UBE2S, CAPN2, PRTFDC1, FAR1, KRT20, RPS6KC1, TRAPPC5, DDX60L, PADI3, SELENOO, RNASEH2A, LYAR, GPRC5B, LOC100190986, CELP, HACD2,
TFF1, LXN, PLSCR4, IFT172, SHMT2, COL6A3, AREG, PLSCR1, NAT1, PLS1, GPANK1, CHUK, WDR83, CT62, ADAMTS1, RFPL3, HOXA5, VANGL1, GUCA2A, SPRY4, TRAPPC6A, ENPP5, NR1D2, CDCA7L, RAB30,
MATN3, HPDL, MYBBP1A, AIRE, KRT3, TCF15, NUCB2, STAT4, MCM5, VRTN, ANXA1, MICB, TLR2, LOC154761, ST6GALNAC6, TNFSF9, TNNT1, EIF2AK2, DNAJC14, RRP9, CTRL, SOD2, IFT70A, BACE2, MED15,
PDIK1L, BMPR1B, CFAP44, UBE2E3, PARP14, MALL, KCNJ8, SRSF6, PSPH, DNLZ, PSTPIP2, EIF2B3, KRT80, TAP2, PAM16, PAK1IP1, IGFBP6, IQCC, VAT1L, TMEM150C, ULBP2, SAXO6, DSP, EXOSC5, PPID,
KHDC1L, SGMS1, MAP3K14, INHBE, ST6GALNAC2, CDKN1A, NUP43, ANKRD23, IL4R, FOXI1, KCNF1, CTSO, TP53INP2, ROM1, TAF1D, AKIRIN2, HAPLN1, SLC41A2, TRUB2, ITGAV, DKKL1, RND3, MYOG, ADRA2B, NIPSNAP3A,
SLC16A14, NME1, CBS, ARL13B, LOC401052, CYP4F11, UMODL1-AS1, CDK5, H1-1, HMOX1, PCK2, SNAPC2, EIF6, PLEKHM3, FZD6, RNF11, KCNC2, IGF1R, TMEM54, CENPV, RPPH1, KISS1R, SYNGR4, TNFSF10, ANKRD35,
F10, LSM7, UCA1, MRPS18A, CCL26, UBP1, MYBL1, AMIGO2, NDP, FLYWCH2, PIR, CD207, PGBD5, MX1, IL27RA, BMP5, UBE2C, DNM3, PUF60, ABLIM1, WDR72, CKS1B, USP51, BAK1, OPRD1,
MRRF, RPS19BP1, LDHC, RNF149, KCNMB4, NUP155, H4C11, MGMT, STOML2, RAMP3, SHPK, PDE1A, LOXL1, ALKBH6, ERC2, FILIP1L, RAPGEFL1, DTX3L, EMP3, TM4SF1, PSMA8, ZP2, SDCBP, USE1, CDK6,
ANP32CP, LEPR, DYNLRB2, ERI3, RPN1, IRGC, LOC644656, CNNM3, S100A7, KCNK2, DOK5, NONO, IQCF2, CD14, SPRED3, NMRAL2P, CDK2AP2, SEMA5B, DNASE2, PLEKHF2, CABP2, MRPL21, NRN1, SEPTIN1, INHA
